CPC006 HEPG2 6H-le 135-20.0
Homo sapiens, Enrichr library LINCS L1000 Chem Pert

Set type: genes differentially expressed after treatment with a drug or compound
Resource: https://clue.io/

Up-regulated or higher (24):
- EDEM1 (ER degradation enhancing alpha-mannosidase like protein 1)
- HSD17B11 (hydroxysteroid 17-beta dehydrogenase 11)
- SYNGR3 (synaptogyrin 3)
- CREB1 (cAMP responsive element binding protein 1)
- ERG (ETS transcription factor ERG)
- SLC14A2 (solute carrier family 14 member 2)
- INF2 (inverted formin 2)
- IMPG1 (interphotoreceptor matrix proteoglycan 1)
- CCR9 (C-C motif chemokine receptor 9)
- EIF1AX (eukaryotic translation initiation factor 1A X-linked)
- CLDN15 (claudin 15)
- C5 (complement C5)
- ADH5 (alcohol dehydrogenase 5 (class III), chi polypeptide)
- BICD2 (BICD cargo adaptor 2)
- BMP10 (bone morphogenetic protein 10)
- RBM15B (RNA binding motif protein 15B)
- ANO1 (anoctamin 1)
- ARIH1 (ariadne RBR E3 ubiquitin protein ligase 1)
- SLC25A13 (solute carrier family 25 member 13)
- CAD (carbamoyl-phosphate synthetase 2, aspartate transcarbamylase, and dihydroorotase)
- USP22 (ubiquitin specific peptidase 22)
- CYP51A1 (cytochrome P450 family 51 subfamily A member 1)
- DYRK1B (dual specificity tyrosine phosphorylation regulated kinase 1B)
- RRN3 (RNA polymerase I transcription factor RRN3)

Down-regulated or lower (20):
- OXCT1 (3-oxoacid CoA-transferase 1)
- CACNA1I (calcium voltage-gated channel subunit alpha1 I)
- CPA2 (carboxypeptidase A2)
- GNA15 (G protein subunit alpha 15)
- SCP2 (sterol carrier protein 2)
- ATP8B4 (ATPase phospholipid transporting 8B4 (putative))
- COPZ2 (coat protein complex I subunit zeta 2)
- RAB11FIP2 (RAB11 family interacting protein 2)
- CA12 (carbonic anhydrase 12)
- IGFBP1 (insulin like growth factor binding protein 1)
- DKC1 (dyskerin pseudouridine synthase 1)
- ARHGEF40 (Rho guanine nucleotide exchange factor 40)
- DLEC1 (DLEC1 cilia and flagella associated protein)
- ENOPH1 (enolase-phosphatase 1)
- PDE4DIP (phosphodiesterase 4D interacting protein)
- ODAD2 (outer dynein arm docking complex subunit 2)
- MYL9 (myosin light chain 9)
- CHIC2 (cysteine rich hydrophobic domain 2)
- ASB1 (ankyrin repeat and SOCS box containing 1)
- DAXX (death domain associated protein)
